Organism: Homo sapiens
Source: Enrichr library RNAseq Automatic GEO Signatures Human
Set type: genes differentially expressed between conditions of a GEO RNA-seq study

Up-regulated or higher (250):
CHAF1A, ARHGEF18, MCAM, TBC1D4, TGFBI, SERPINB2, DNA2, E2F1, LAYN, CDC45, IRX3, ICAM1, MYL9, PRIM1, CCN2, RGS4, RCAN1, FEN1, CDK5R1, MCM3, DDAH1, ALS2CL, NOC3L, JUND, ANXA8,
LIMK2, MATN2, CSRP1, BMPER, PLK2, ADAMTS9, CXCL1, NR2F2, APEX2, PEDS1-UBE2V1, C12orf75, RP11-403F21.4, ZBTB14, CCNE2, MTHFD1, NRG1, MEX3D, PPP1R13L, UAP1, IL24, SAA1, ANKRD13A, FGFRL1, POLA2, LIG1,
KLF6, MYBL2, KRT81, GGCT, C22orf46P, BRME1, PAQR4, ADAMTS16, MSH2, NOG, DCLRE1B, CDA, AC012314.2, CDKN1A, NEXN, PSMC3IP, MINDY4, GTPBP3, COL8A1, PEA15, ATP6V0A4, MB21D2, AC012314.3, IL7R, CH17-385C13.2,
SLC28A3, SGK1, JPH1, ADM, RNF113A, SKP2, UBR7, LGALS9, MAP2K3, UCK2, SERPINE1, THBS1, MYC, STYK1, WDR76, FST, FAM111A, AC012314.4, CPA4, SH3RF1, MGLL, ADORA2A, CCN1, CDC42EP2, AMIGO3,
FLG, MARS2, CLSPN, SAC3D1, GPRC5A, CGAS, OR7E22P, C3, MYLK, SFN, HBEGF, PDE4DIP, CCDC80, MGAT5, DKK1, KRT17, SCARF2, GADD45A, NCF2, FAM111B, ODAPH, FHL2, PPP1R14BP3, F3, AC012314.6,
PSG4, ATP8B1, EXO1, WT1, FRMD6, DUSP1, MCM6, ABHD5, MARCHF3, ADAMTSL4, MUSK, LYPD6, LRRC8D, F8A1, SLBP, ALPP, MCM2, EPOP, CHAF1B, AMOTL2, EDN1, MARCHF4, EHD1, RP1-317E23.6, RFTN1,
CTD-2545G14.7, PPIF, AC012314.1, CXCR4, SERINC2, POLD3, WWC1, OXTR, G0S2, DSCC1, SERTAD4, PDLIM1, CCNE1, FAM222A, PCNA, TNFAIP1, PODXL, CDCA7L, PSMG1, RRM1, GNAI1, TSPYL4, TUFT1, RGMB, KRTAP2-3,
TLE1, LRRC45, ISOC1, NUAK1, PDLIM5, GRAMD2B, JUN, INHBA, LACTB, PLCXD1, HSPB8, NNMT, TP53I11, RP13-582O9.6, MCM5, CDC6, PCDH7, ZFP36L1, LRRC20, RUSC2, CMIP, DONSON, MYO19, CEMIP, UNG,
TMEM171, ATAD2, LRIG1, IL6, MCM10, POLE2, ACTN1, CDT1, TECRP1, PNMA2, NUAK2, IL32, LIMCH1, DTL, RP11-162P23.2, MYBL1, MCM4, C6orf132, PAWR, DSN1, PSG5, FSTL3, ADRB2, ITGB3, PKMYT1,
CD55, PTX3, RALA, ANKRD1, SAA2, AC012314.5, GPRC5B, KRT7, ARHGAP23, ERCC2, ANOS1, TCF19, PLEKHA7, PROSER2, TGFB2, CTC-435M10.3, PDCD1LG2, CD274, SAMD1, CLDN1, C4BPB, RND3, TPM1, WTIP, KRT34

Down-regulated or lower (250):
AAK1, AC004231.7, ACACA, AFDN, AGAP9, AGO2, AGR2, AHNAK, AKAP13, AKAP9, ALMS1, ALPK1, ANKRD11, AOC3, APC, ARC, ARHGAP11B, ARHGEF12, ARL6IP1, ASH1L, ASPM, ASXL2, ATF7IP, ATG2B, ATL2,
ATM, ATP8B3, ATRX, AURKA, BAZ2A, BDP1, BIRC6, BLTP1, BMF, BMPR2, BOD1L1, BORA, BPTF, BRCA2, BRD8, CBL, CCDC88A, CCNB1, CCNB2, CDC42BPA, CDCA8, CEMP1, CENPA, CENPE, CENPF,
CEP192, CEP295, CEP350, CEP97, CHD2, CHD6, CHD7, CHD9, CIT, CKAP2, CKAP5, CKS2, CNTRL, COX7A2, CRYBG3, DBF4, DEPDC1, DICER1, DSP, DST, DYNC1H1, DYNC2H1, EP300, EP400, EPHB6,
ERCC5, EXPH5, FAM106A, FAT1, FAT4, FRAS1, FRYL, G2E3, GAS2L3, GEN1, GOLGA4, GOLGB1, GPSM2, H2BC19P, HDAC4, HDAC6, HECTD1, HECTD4, HELZ, HERC1, HERC2, HIPK2, HJURP, HMGB1P5, HMGCR,
HTT, HUWE1, IL20RA, INO80D, IQGAP3, ITPR1, ITPR2, JADE2, JMJD1C, KDM5B, KIAA0586, KIDINS220, KIF14, KIF18A, KIF18B, KIF20A, KIF20B, KMT2A, KMT2C, KMT2D, KNL1, LAMA5, LCOR, LIFR, LMO7,
LPCAT1, LPP, LRBA, LRRC37A4P, MACF1, MAP1B, MDN1, MED13, MGA, MKI67, MTCL2, MYCBP2, MYEF2, MYO9A, NAV1, NAV2, NBEA, NBPF14, NBPF19, NBPF20, NCOA3, NCOR1, NEK2, NEURL1B, NF1,
NIPBL, NKTR, NLGN1, NOTCH2, NPIPB11, NPIPB5, NSD1, PCF11, PCNT, PCNX1, PEAK1, PHIP, PIF1, PIKFYVE, PILRB, PLEC, PLEKHH2, PLK1, POLQ, POU2F1, PRKDC, PRRC2C, PRSS2, PSRC1, PTPN14,
PTPRJ, QSER1, RAB37, RANBP2, RBBP6, RCSD1, RNF145, RNF213, ROCK2, RP11-159D12.5, RP11-206L10.2, RP11-231C14.4, RP11-274B21.2, RP11-384K6.6, RP4-539M6.19, RSF1, SACS, SEC16A, SESN3, SETD2, SETX, SGO2, SH3PXD2A, SLC7A11, SMG1,
SON, SOS1, SPEN, SPG7, SPTBN1, SYNE2, SYNRG, TANC2, TAOK1, TET2, TIPE1, TNRC6B, TPR, TRIM59, TRIP12, TROAP, TRRAP, TTBK2, TUT4, UBALD2, UBR4, UBR5, UGGT1, UPK3BL1, USF3,
USP13, USP24, USP34, USP9X, UTP20, UTRN, VANGL1, VEGFA, VPS13A, VPS13B, VPS13C, VPS13D, WASH2P, WDFY3, WNK1, WNK3, XRN1, ZBED6, ZBTB20, ZFHX3, ZKSCAN8, ZMIZ1, ZNF106, ZNF292, ZZEF1

Gene list: Heterogeneity Indicated Adhesion Strength GSE135515 1
Study: GSE135515
